ketoprofen-4751
Homo sapiens, Harmonizome dataset CMAP Signatures of Differentially Expressed Genes for Small Molecules

Set type: small molecule perturbation
Association: gene-small molecule associations by differential expression of gene following small molecule perturbation
Measurement: gene expression by microarray

Increased expression (100):
- MYL4 (myosin light chain 4)
- PIDD1 (p53-induced death domain protein 1)
- ATOSB (atos homolog B)
- HPX (hemopexin)
- SYNPO (synaptopodin)
- MGAT5 (alpha-1,6-mannosylglycoprotein 6-beta-N-acetylglucosaminyltransferase)
- PLG (plasminogen)
- OSBPL10 (oxysterol binding protein like 10)
- PRR34 (PRR34 long non-coding RNA)
- GJA8 (gap junction protein alpha 8)
- KDM5B (lysine demethylase 5B)
- MYOC (myocilin)
- SLC19A1 (solute carrier family 19 member 1)
- MRPL41 (mitochondrial ribosomal protein L41)
- NPY2R (neuropeptide Y receptor Y2)
- IFI27 (interferon alpha inducible protein 27)
- AMPD3 (adenosine monophosphate deaminase 3)
- ERG (ETS transcription factor ERG)
- KCNH2 (potassium voltage-gated channel subfamily H member 2)
- HCN2 (hyperpolarization activated cyclic nucleotide gated potassium and sodium channel 2)
- IFI6 (interferon alpha inducible protein 6)
- UBE2I (ubiquitin conjugating enzyme E2 I)
- COX6A2 (cytochrome c oxidase subunit 6A2)
- CD58 (CD58 molecule)
- KCNH1 (potassium voltage-gated channel subfamily H member 1)
- RHBG (Rh family B glycoprotein)
- BCL2L10 (BCL2 like 10)
- IGHM (immunoglobulin heavy constant mu)
- SMARCA2 (SWI/SNF related BAF chromatin remodeling complex subunit ATPase 2)
- AKT3 (AKT serine/threonine kinase 3)
- FBLN1 (fibulin 1)
- ZNF771 (zinc finger protein 771)
- HEMK1 (HemK methyltransferase 1, mitochondrial release factors N(5)-glutamine)
- BCL2A1 (BCL2 related protein A1)
- IRF4 (interferon regulatory factor 4)
- SCGB1A1 (secretoglobin family 1A member 1)
- TRPV6 (transient receptor potential cation channel subfamily V member 6)
- TRIM31 (tripartite motif containing 31)
- WNT10B (Wnt family member 10B)
- ACE2 (angiotensin converting enzyme 2)
- TMPRSS4 (transmembrane serine protease 4)
- KLK8 (kallikrein related peptidase 8)
- FGF18 (fibroblast growth factor 18)
- HLCS (holocarboxylase synthetase)
- CD70 (CD70 molecule)
- AFF2 (ALF transcription elongation factor 2)
- ZNF76 (zinc finger protein 76)
- CYTH4 (cytohesin 4)
- PLEKHG3 (pleckstrin homology and RhoGEF domain containing G3)
- CATSPERZ (catsper channel auxiliary subunit zeta)
- SLCO2A1 (solute carrier organic anion transporter family member 2A1)
- SLC16A5 (solute carrier family 16 member 5)
- EPN1 (epsin 1)
- CPA2 (carboxypeptidase A2)
- FGF22 (fibroblast growth factor 22)
- PLCH1 (phospholipase C eta 1)
- RECQL5 (RecQ like helicase 5)
- FYB1 (FYN binding protein 1)
- CDH8 (cadherin 8)
- TNFRSF14 (TNF receptor superfamily member 14)
- CLCA2 (chloride channel accessory 2)
- MAOA (monoamine oxidase A)
- HS3ST3A1 (heparan sulfate-glucosamine 3-sulfotransferase 3A1)
- SLC30A3 (solute carrier family 30 member 3)
- OBSCN (obscurin, cytoskeletal calmodulin and titin-interacting RhoGEF)
- ENPP2 (ectonucleotide pyrophosphatase/phosphodiesterase 2)
- RIF1 (replication timing regulatory factor 1)
- PAPPA2 (pappalysin 2)
- L3MBTL1 (L3MBTL histone methyl-lysine binding protein 1)
- PRAMEF10 (PRAME family member 10)
- CST4 (cystatin S)
- TCP11L1 (t-complex 11 like 1)
- EDN1 (endothelin 1)
- CADM3 (cell adhesion molecule 3)
- ZNF287 (zinc finger protein 287)
- GABRA2 (gamma-aminobutyric acid type A receptor subunit alpha2)
- EVA1B (eva-1 homolog B)
- RNF126P1 (ring finger protein 126 pseudogene 1)
- ZFPL1 (zinc finger protein like 1)
- PAPPA (pappalysin 1)
- SRCAP (Snf2 related CREBBP activator protein)
- SLC7A8 (solute carrier family 7 member 8)
- MYOZ1 (myozenin 1)
- THTPA (thiamine triphosphatase)
- RAB6A (RAB6A, member RAS oncogene family)
- CYP2C9 (cytochrome P450 family 2 subfamily C member 9)
- TPSAB1 (tryptase alpha/beta 1)
- GATM (glycine amidinotransferase)
- MAGEB4 (MAGE family member B4)
- TSC22D4 (TSC22 domain family member 4)
- ACADS (acyl-CoA dehydrogenase short chain)
- COQ8B (coenzyme Q8B)
- ELOA2 (elongin A2)
- OSGIN1 (oxidative stress induced growth inhibitor 1)
- NDOR1 (NADPH dependent diflavin oxidoreductase 1)
- C11orf21 (chromosome 11 open reading frame 21)
- PAX3 (paired box 3)
- ASIC1 (acid sensing ion channel subunit 1)
- MYRIP (myosin VIIA and Rab interacting protein)
- BST2 (bone marrow stromal cell antigen 2)

Decreased expression (99):
CAPG, DGAT1, RFNG, GALNT12, EFNA4, RAB36, WDR4, KATNIP, CACNA1H, CHKB, TBC1D19, BHLHE41, ANXA2P3, MBTPS2, RASAL1, H2BC4, PTPRS, CAMTA2, HOXA4, TBX3, ZSCAN26, OVGP1, CHST10, NT5DC3, SEMA4D,
AMT, PTPN14, TMUB2, PPP2R3B, CLBA1, BCL9, GMPR, WDR33, CCDC85C, CTDP1, LY6G6C, ZNF573, USP27X, MBNL3, CENPQ, BEX4, FADS2, RHBDD3, HMOX1, ARHGDIG, TNFRSF11A, CLSPN, DSCAM, ARHGEF1, NPFFR1,
FSTL3, F3, ABL2, RPL23AP32, GNA14, CCDC121, TMEM242, PCDHA5, ZNF141, LOC257152, HAMP, CIC, TRMT11, HAUS6, USB1, KCTD15, PDGFRL, UBTD1, ABCB8, FAM110B, CERT1, LOC100272216, GCNT2, ZNF134, CDC42EP1,
HNRNPA3P1, CA5BP1, PDK1, TRAIP, VGF, IDI2-AS1, TGFB1I1, MITF, RWDD3, CLGN, KITLG, S100A9, CCDC186, OVOL1, TICAM1, ACSL4, MICAL1, RAI2, ATAD5, PIGH, INPP1, CUZD1, ABCC4, MFGE8
